Organism: Homo sapiens
Source: ChEA3 benchmark signatures
Content: genes that go down after a single transcription factor is knocked out, knocked down or overexpressed (GEO study)

Genes (300):
YIF1A COQ3 SCHIP1 LYSMD2 DPCD CYSRT1 RRM2 NOTCH4 ETFB ACP6 GBP1P1 MMRN1 MT1A PPT1 TP63 DEFB124 SPANXA2 FAM131A HAX1 RFC4 FIBP PROM2 BTF3L4 SSU72 CYP2J2
CKMT1B SAPCD2 PLBD1 MCTS1 CDCA3 MRPL52 CD164L2 SPMIP10 TRIP13 CTDSP2 SLC2A4RG LMNB2 HMG20B CNTNAP2 GRXCR1 ADD1 PRR3 DCHS2 PPP1R7 TFDP3 NCAPD2 NLRP6 NAA38 RAD51AP1 DDX46
PSME3 PPP1R16B HIGD1C ANKRD34A TIMM10 SLC18B1 F12 BTBD6 DLGAP5 SNORA41 ANXA1 MKX SPC24 SPA17 AURKB KCNK17 ZNF572 SLC25A10 SCARB2 UGT1A6 ARHGAP19 SSRP1 RPRM GLCE AP1S2
GNL1 ASF1B CDC42EP2 POLR2J MT1F REEP5 SPDEF KIF20B PDZK1 BLVRB HMMR SNORD24 SLC35A1 SRPRA ANKRD33 FOXO1 OSGEP MANF CKMT1A SCARNA27 BAG3 COPS6 GALNT14 SF3A3 MT1X
ILF3-DT LINC01479 H2AX POM121C ERGIC1 AP4M1 S100A14 HDAC3 SEPHS1 VPS51 EFEMP1 HKDC1 PDXP SEMA4A RPS7 EIF2D ITPR3 FDPS TDRD5 TXNL4A CDC50A YIPF1 S100A16 PTTG1 COL26A1
KCTD5 DIO2 NUP62CL SLC27A3 RANGRF TONSL EPN1 CDC45 SOWAHC GINS2 TK1 RRN3 TPGS2 EXOSC2 PARPBP NHLRC4 NCLN PRODH MAPKAPK3 CENPN DUSP29 ELF4 COX20 RAB1B BCS1L
R3HDM1 FHOD1 NFAM1 CSDE1 CENPF E2F2 DCXR FBL CENPW DPM2 TRA2B PIR CAV1 MLST8 EMC9 HNRNPA2B1 PBK RPS6KB2 ZNHIT2 BIRC5 YWHAG SERBP1 PTGER2 DNAJC9 EGR1
HCAR1 DOK7 NPM3 NDUFB10 NUSAP1 BMP7 SKA3 WDR54 TMSB15A SLC2A10 SNAPC5 NUDT1 UBA52 NDUFA6 SRA1 IGFBP3 VCP KNSTRN MT2A TBL1XR1 SPANXN4 ABCC3 FBXW12 HK1 PCNP
ALG3 TUBA4A LPCAT3 CENPU FOXD2 SNORA29 DDB2 PAFAH1B1 SUSD2 CYP24A1 NUAK1 TFF3 CKS1B CREB3L4 CT83 NRAS KRT81 CBX1 GRAMD2B ZNF678 VAMP7 TOB1 HJURP B4GALNT1 SLC47A2
PPM1F ARL2BP GUCY1A2 SEL1L3 TM4SF1 RAP1GAP RUSC1 ECT2 CBR1 CYB5D1 MMD POLE2 S100A6 FKBP2 FAHD2B FTSJ3 USP43 NISCH FJX1 PRR7 PTTG3P GPX2 NMU SPDYE2B NEK1
TLCD1 SNRPC CSTF2T CADM1 DSCC1 PDXK MRPL15 BSCL2 PABIR2 CAMK2N1 AGO1 S100A2 POC1A JPT1 TPI1P2 RAB35 SOX18 VAX1 RNH1 CSTA PHB1 CNN3 NASP NMRAL1 SUN2
HAUS2 SCAP LSM14A NR1H3 PPP2R2C SPRYD7 IPO11 CDC123 PM20D2 SPANXA1 MRPL22 ZBTB48 CDC20 IFT56 NDUFA8 SNORD65 CDCA7 SRF LHPP SPRED1 NDUFA5 PFAS CBR3 SRSF6 SPECC1L

Experiment: SPDEF KD HUMAN GSE48928 CREEDSID GENE 2897 DOWN
